# CPC006 H1299 6H-menadione-10.0

Organism: Homo sapiens
Source: Enrichr library LINCS L1000 Chem Pert
Set type: genes differentially expressed after treatment with a drug or compound
Resource: https://clue.io/

Up-regulated or higher (106):
- CD4 (CD4 molecule)
- RPA1 (replication protein A1)
- KCNK5 (potassium two pore domain channel subfamily K member 5)
- MACO1 (macoilin 1)
- LMX1B (LIM homeobox transcription factor 1 beta)
- CALU (calumenin)
- PTK2B (protein tyrosine kinase 2 beta)
- DERA (deoxyribose-phosphate aldolase)
- APBA1 (amyloid beta precursor protein binding family A member 1)
- GSAP (gamma-secretase activating protein)
- NPRL3 (NPR3 like, GATOR1 complex subunit)
- CMAS (cytidine monophosphate N-acetylneuraminic acid synthetase)
- IL12A (interleukin 12A)
- FOXC2 (forkhead box C2)
- FAM149B1 (family with sequence similarity 149 member B1)
- UBQLN2 (ubiquilin 2)
- APOOL (apolipoprotein O like)
- AURKA (aurora kinase A)
- CAPN10 (calpain 10)
- TM4SF1 (transmembrane 4 L six family member 1)
- KCND3 (potassium voltage-gated channel subfamily D member 3)
- NOX4 (NADPH oxidase 4)
- BRD3OS (BRD3 opposite strand)
- ARSD (arylsulfatase D)
- NR3C1 (nuclear receptor subfamily 3 group C member 1)
- DIMT1 (DIM1 rRNA methyltransferase and ribosome maturation factor)
- APOE (apolipoprotein E)
- PTMA (prothymosin alpha)
- MAPRE3 (microtubule associated protein RP/EB family member 3)
- CAD (carbamoyl-phosphate synthetase 2, aspartate transcarbamylase, and dihydroorotase)
- ZXDC (ZXD family zinc finger C)
- GAPDH (glyceraldehyde-3-phosphate dehydrogenase)
- ZNF407 (zinc finger protein 407)
- AASS (aminoadipate-semialdehyde synthase)
- PUS7L (pseudouridine synthase 7 like)
- KAT8 (lysine acetyltransferase 8)
- DDX31 (DEAD-box helicase 31)
- IL16 (interleukin 16)
- NPTN (neuroplastin)
- ATOSB (atos homolog B)
- NPEPL1 (aminopeptidase like 1)
- SYNRG (synergin gamma)
- RNF34 (ring finger protein 34)
- HAVCR1 (hepatitis A virus cellular receptor 1)
- DSN1 (DSN1 component of MIS12 kinetochore complex)
- REEP4 (receptor accessory protein 4)
- INTS9 (integrator complex subunit 9)
- TADA3 (transcriptional adaptor 3)
- FBXO21 (F-box protein 21)
- ITGA2B (integrin subunit alpha 2b)
- KIF18B (kinesin family member 18B)
- CAPG (capping actin protein, gelsolin like)
- INVS (inversin)
- COPS8 (COP9 signalosome subunit 8)
- PPP1R14B (protein phosphatase 1 regulatory inhibitor subunit 14B)
- BICD2 (BICD cargo adaptor 2)
- NUSAP1 (nucleolar and spindle associated protein 1)
- MPP3 (MAGUK p55 scaffold protein 3)
- NR0B1 (nuclear receptor subfamily 0 group B member 1)
- POU3F1 (POU class 3 homeobox 1)
- DTNA (dystrobrevin alpha)
- IGF1R (insulin like growth factor 1 receptor)
- FKBP14 (FKBP prolyl isomerase 14)
- FBXO7 (F-box protein 7)
- OGFRL1 (opioid growth factor receptor like 1)
- SHTN1 (shootin 1)
- NR4A1 (nuclear receptor subfamily 4 group A member 1)
- PIP (prolactin induced protein)
- FERMT2 (FERM domain containing kindlin 2)
- ATP6V0E1 (ATPase H+ transporting V0 subunit e1)
- KDM4A (lysine demethylase 4A)
- ZNF783 (zinc finger protein 783)
- OAT (ornithine aminotransferase)
- MARS1 (methionyl-tRNA synthetase 1)
- TBC1D1 (TBC1 domain family member 1)
- PKLR (pyruvate kinase L/R)
- TAF4 (TATA-box binding protein associated factor 4)
- ITM2B (integral membrane protein 2B)
- CD93 (CD93 molecule)
- UGDH (UDP-glucose 6-dehydrogenase)
- DICER1 (dicer 1, ribonuclease III)
- NPDC1 (neural proliferation, differentiation and control 1)
- C11orf71 (chromosome 11 open reading frame 71)
- NR0B2 (nuclear receptor subfamily 0 group B member 2)
- CSNK1A1 (casein kinase 1 alpha 1)
- CCDC59 (coiled-coil domain containing 59)
- KRT4 (keratin 4)
- FN1 (fibronectin 1)
- ZNHIT2 (zinc finger HIT-type containing 2)
- AOX1 (aldehyde oxidase 1)
- LAMP2 (lysosome associated membrane protein 2)
- NPAS2 (neuronal PAS domain protein 2)
- HSP90B1 (heat shock protein 90 beta family member 1)
- ARID4B (AT-rich interaction domain 4B)
- NRTN (neurturin)
- REEP5 (receptor accessory protein 5)
- SERPINB13 (serpin family B member 13)
- RREB1 (ras responsive element binding protein 1)
- ETF1 (eukaryotic translation termination factor 1)
- HNF4G (hepatocyte nuclear factor 4 gamma)
- ZWINT (ZW10 interacting kinetochore protein)
- PRCP (prolylcarboxypeptidase)
- ENDOU (endonuclease, poly(U) specific)
- ZXDB (zinc finger X-linked duplicated B)
- CACNB2 (calcium voltage-gated channel auxiliary subunit beta 2)
- QTGAL (queuosine-tRNA galactosyltransferase)

Down-regulated or lower (61):
AAK1, ABCA2, ABCC6, ABCD1, ADGRB3, ALAS1, ALDH6A1, AMBN, ARRB2, BABAM2, CBLB, CCNC, CDK6, CEACAM5, CEP83, CFAP68, CHD7, CPNE1, CUL4B, CXCL13, DAXX, DEPDC5, DNTTIP2, DOT1L, DYNC2LI1,
DYNLL1, EFNA5, EGR1, EIF4B, ELK1, EVA1B, FBXW7, FGFR2, GAS7, GPATCH8, GPRC5B, HCK, HERC6, HLA-DMA, HLA-DPA1, HROB, HSD17B12, IFT38, ILRUN, LINC00574, NGRN, NRIP1, PIK3R3, PPIG, PWP1,
RECK, RPN1, RPP38, SOCS2, STAT5B, SYK, UBE2J1, ZNF821, ZNF83, ZNF862, ZNF91
